Organism: Rattus norvegicus
Source: Enrichr library DrugMatrix
Set type: genes differentially expressed in rat or human cells and tissues after a compound
Resource: https://ntp.niehs.nih.gov/drugmatrix/

Up-regulated or higher (266):
A2m, Abcb11, Abcc1, Abhd2, Abi1, Acta1, Adm, Adora3, Adss2, Afg3l2, Agt, Ahcy, Anp32a, Anpep, Anxa5, Ap1ar, Apoc1, Asns, Atp2b1, Atp6v0b, Atp6v1a, Atp6v1c1, Atp6v1f, Atp6v1h, B3galnt1,
Bach1, Banf1, Bhlhe40, Brd2, Bri3, Btg2, Bzw1, C13h1orf115, C17h6orf62-ps1, Casp4, Casp7, Cav1, Ccdc86, Ccn2, Ccng1, Ccnl1, Cdc42, Cdc5l, Cdkn1a, Clcc1, Cnppd1, Col4a1, Copa, Cox17, Creg1,
Csde1, Ctsl, Cxxc5, Cyp1a1, Cyp1a2, Cyp26b1, Cyp51, Dclre1a, Ddx50, Ddx6, Dennd5a, Depp1, Desi2, Dio3, Dkc1, Dnajb9, Dohh, Dot1l, Dsp, Egln1, Egln3, Eif2s2, Eif3a, Eif4ebp1, Emc3,
Enc1, Ero1a, Fbl, Fkbp1a, Fth1, Furin, G0s2, Gadd45a, Gars1, Gclm, Gdf15, Gdi2, Glmp, Glod5, Golga4, Gpnmb, Gpr21, Grn, Gsta2, Gstp1, Gtpbp2, Haus8, Hectd1, Hikeshi, Hip1r,
Hmga2, Hmox1, Hspb8, Il6st, Ipo7, Irf2bpl, Jade1, Jtb, Jup, Kank1, Kcna2, Klf4, Klf6, Kmt5a, Kpna3, Lamp1, Lamp2, Lamtor1, Lars1, Lcn2, Ldha, Lgals3, Litaf, LOC100912041, Lrrfip2,
Lsm14a, Map2k1, Mapk6, Mat2b, Med1, Mef2a, Mgat4b, Mllt10, Mob1a, Mrpl45, Msmo1, Mthfd2, Myh9, Myo9b, Ndrg1, Ninj1, Nlgn2, Nob1, Npc2, Npm1, Nr0b2, Nsa2, Nup153, Nupr1, Odc1,
Orm1, Oser1, Ostf1, P2ry2, P4ha2, Pabir1, Paics, Paox, Pawr, Pdcd6, Pdgfa, Pdlim5, Pecr, Pelo, Pfdn2, Pgk1, Picalm, Pip4k2c, Pitrm1, Plaa, Plin3, Pmpca, Pmvk, Pnpla2, Pole4,
Popdc2, Ppm1b, Ppp1r15a, Ppp1r3c, Ppp3ca, Prph, Psmd4, Pum2, Qki, Rab11fip5, Rbbp7, Rhoa, Rnf2, Rnh1, Rpf2, Rpl10, Rpl12, Rpl23, Rpl39, Rpl6, Rps3a, Sars1, Sc5d, Sec22b, Selenoh,
Serpina3m, Serpina3n, Shmt2, Slc16a3, Slc16a6, Slc17a5, Slc20a1, Slc22a1, Slc2a1, Slc35f5, Slc3a2, Slc48a1, Slpi, Smad4, Smox, Snx2, Sorbs1, Sox4, Stat3, Stbd1, Steap3, Stx4, Tacr1, Tagln, Tceal9,
Tecpr1, Tes, Tgm2, Timcc, Timm13, Tmem38b, Tor1aip1, Tpm4, Tpp1, Tpt1, Trim35, Tsc22d2, Tsku, Tsn, Ttn, Tubb5, Uap1l1, Ube2b, Ube2e2, Ube2g1, Ubqln1, Ugdh, Ugp2, Usf2, Usp33,
Vdac2, Vegfa, Vmp1, Vps11, Washc2c, Wbp1l, Wbp2, Wdfy1, Wfdc2, Xpo1, Yae1, Ybx1, Zeb1, Zfp36l2, Zranb2, Zwint

Down-regulated or lower (334):
Mgmt Fbxw5 Atp5mc1 Ola1 Wdr36 Hnrnpa1 Ndufa3 Sult1e1 Pkdcc Psmb9 Shfl C4bpb Tsen34 Psmb4 Cib1 Rps11 Atp5mc3 Snx3 Proc RGD1309362 Psmb10 Ldhal1 Sub1 S100a16 Nedd8
Eci3 Sumo3 Aldh3a2 Akr1a1 Nrep Hp Helz2 Atp5mc2 Ddx39a Osgin1 Rack1 Mgst1 Snrpel1 Rps20 Acaa2 Srd5a1 Auh Zfhx4 Cxcl10 Serpinb9 Ei24 Dhrs1 Apoe Mrps30 Atp5f1a
Smpd1 Tmed9 Akr7a3 Cideb Ube2l6 Lcat Gamt Stap2 Tceal8 Sdhb Cpn1 Arf4 Mrps23 Nr1h4 Myadm Sert1 Cidea Urod Spp2 Etfb Perp Cdh1 Slc40a1 Rhoc Copz1
Acsl4 Apoa2 Cpb2 Pbld1 Osbpl9 Oas1k Phb2 Tmem223 Ncln Swi5 Itih3 Dram2 Uqcrh Rpl32 Gbe1 Ang Psme1 Coa5 Cdh17 Wdr83os Vkorc1 Psmb3 Itpa Smad5 Agrn
Tmem50a Net1 Lurap1l Immt Arl6ip5 Ndufs7 Slc25a3 Acadl Apoa1 Mtch2 Rps10 Arpin Eef1b2 Usp18 Rpsa Tmed2 Hsbp1 Ctsc Sec11c Selenop Mfge8 Pnp Lamtor2 Trappc1 Tcp1
Irf7 Sar1b Ube2z Cdo1 Mrpl17 Rps8 Plpp2 C1h19orf12 Nfe2l2 Rnf130 Nherf1 Pttg1ip Bsg Cyp2f4 Ankrd13c Tram1 Ugt2b15 Mrfap1 Atp5f1c Manba Minpp1 P4hb LOC685548 Nme2 Slc39a4
Diaph1 Atp5pb Sdf4 Ndufa5 Mal2 Canx Clns1a Rbis Dnaja2 Fabp1 Nipsnap3a Rps19 Mrpl16 Pdia3 Ethe1 Trir Pkp2 Irf1 Tmem134 Hrg Mrps7 Gnb1 Vdac3 Ndufb11 Lyplal1
Vps25 Adi1 Hmgn3 Iftap Calm2 Prdx4 Vtn C4bpa Tmed10 Emc10 St3gal6 Tmem176a Stmp1 Ccl2 Tfrc Psma5 Mdh2 Lage3 Memo1 Rnase4 Hspa5 Creld2 Decr1 G3bp2 Mpc1
Cxcl11 Arhgap8 Hmgn1 Hadh Cnp Cfl1 Ebpl Gypc Cd63 Tmem205 Gc Selenbp1 RGD1564906 Pacc1 Dnpep Cycs Cfi Ptgr1 Tst RGD1561181 Nsun2 Vps29 Tagln2 Asgr1 Adtrp
Mrpl11 Prelid1 Pon2 Lgals8 Pyroxd2 Cmpk1 Sec11a Hspe1 Lrpap1 Mrps33 Alcam UGT1A6 Rarres2 LOC120101643 C2 Amfr Cyb5a Tmem147 Papss2 Hnrnpk Cavin3 Zfp36l1 Plbd2 Ssr2 Itm2c
Mpnd Mrps12 Cldn3 Snrpb Ubl3 F10 Glul Psma6 Enpp3 Fam107b Rab11a Rab17 Churc1 Urah Apcs Sod1 Prkd3 Suclg1 Mgat1 Prps1 Akr1c14 Cp Rnls Pon1 Cops9
Timm23 Gphra LOC100910973 Dync1i2 Cr1l Gstm1 Gsta3 Glyatl2 Cyp4f6 Cdipt Bcap31 Dpp4 Ndufb5 Echdc2 Tm9sf2 Khk Cd1d1 Calm3 Lsr Psme2 S100a10 Carhsp1 Snw1 LOC120102456 Nsdhl Gusb
Prdx1 Txndc15 Msrb1 Ephx1 Serpina10 Cd276 Pah Cxcl1 Tmem14c Rab29 Rbpms2 Tubb4b Serpina3c Sptbn1 Tardbp Pgrmc1 Cxcl16 Selenof Acadvl Cxcl9 Tm4sf4 Rnf5 C18h18orf32 Rnf10 Slc22a18
Mtarc2 Atp5f1d Hnrnpm Mrps35 Cd302 Rraga Rbp1 Rad23b

Gene list: Tenidap-41 uM in DMSO-Rat-Primary rat hepatocytes-0.67d
